Set: ENDOD1
Species: Homo sapiens
Database: Harmonizome dataset CM4AI KOLF21J CRISPRi Gene Perturbation Atlas
Description: endonuclease domain containing 1.  (NCBI Entrez Gene Database, 23052)
Set type: gene perturbation
Association: gene-gene perturbation associations by differential expression of gene A following perturbation of gene B
Measurement: gene expression by RNA-seq

Increased expression (258):
ABCG8, IRGM, PADI4, NELL1, P2RX3, TNIP3, C6orf118, OR14A16, RNF222, DAO, MAGEB1, CYP26C1, AKR1C2, CHRFAM7A, YIPF7, ATP5MGL, H3C13, SPAAR, GPRC6A, TSPAN16, PHOSPHO1, PEAR1, TNFSF15, SPINK14, MISP,
IL2RG, GSX2, TBX18, TBX15, HGD, ASB15, SDR9C7, PLIN1, PANO1, SPINK4, NWD2, MYO1G, TSGA13, PDIA2, PRODH2, DNAJC5B, OR2AG1, LGI1, SFTPB, TNFRSF9, TMEM89, CACNG1, C1orf141, ACTL7A, TTLL2,
FAM221B, TMEM121, BRINP3, BIRC3, ZNF560, SLC22A13, FETUB, TUBB8, C19orf67, WNT8A, C11orf87, CLEC5A, FGF21, SPMIP1, EIF2S3B, DDC, RAX2, PKD2L1, KLB, WDR64, SAG, MAGIX, TAF1L, GDF9, CPHXL2,
CIROP, TEKTL1, STRIT1, CIMAP1C, NOTCH2NLB, LOC124906010, GSG1L2, AKR1C8, CFAP299, CATSPERZ, ELOA2, TAS1R1, GJD4, RAB44, ATP13A5, RGS9BP, SPDYE6, KBTBD13, ACR, PLVAP, NDRG1, RNF17, LURAP1L, TLE6, ESM1,
PRR18, CFAP45, ESR1, TLR7, IL6, CACNA1S, CXCL16, MSX2, TMEM236, CKM, CHADL, ACTR3C, C18orf63, CDC20B, CSTA, RSPH10B2, C11orf97, CXCR6, MKRN3, OR1M1, WFDC6, DYDC1, DLX3, BRD2, SP100,
MAPK11, SLC32A1, ACSM4, FCN1, KRT17, BMX, BAIAP3, PCDHGB5, SLC6A12, SLC6A13, CCDC27, IP6K3, GPR62, PFN4, GPR142, PLA2G2C, DKK1, RNF170, CNGB1, MB, CLEC9A, TH, CPA1, PCDHGA2, CCL17,
ART1, CDK20, EGR2, C20orf144, KLK7, KLK3, KCNV1, EVI2A, GPRC5A, ISLR2, MAGEA10, MNX1, CLEC2B, CACNG3, ASCL1, NLRP9, C17orf78, TEX38, CHRDL2, TGM3, OPN1LW, RIMBP2, MRGPRX3, FGF10, PIK3R6,
ITPKA, MAGEA12, RNASE9, SLC51B, SGCA, DEFB134, PODNL1, CBY3, ABO, PTPN7, C2orf81, LYRM7, COTL1, ENOPH1, RTL4, NBDY, PLSCR3, FLI1, DNMT1, ENPP5, PRR36, ZNF273, RHOC, ANXA9, STRN4,
LIPT2-AS1, S1PR5, STEEP1, UBE2O, TYSND1, SDC4, BICDL1, RNF213, PLAAT3, COPG2, DPYSL5, GRM6, LECT2, RGS11, TNFSF11, EIF2D, SIX1, OLA1, NUDT1, PRADC1, GASK1A, PCYOX1L, CASS4, RBM26, AFG2B,
SLC35A2, ERG28, PAQR5, ZNF772, CEP15, PIGP, MGA, APOO, E2F7, SFXN1, ZNF143, C15orf61, SH2D3A, SIAH1, CCDC15, PIK3C2A, CTSO, HYPK, ABCC3, KCNJ8, PRX, TRPV3, ATP6V1G1, NOL11, SLC2A10,
WDR19, PEX12, GPR27, AK2, HDAC5, C17orf114, BTBD17, ZNF709

Decreased expression (105):
CAPN11, ARHGEF38, S100A2, SYT13, ELMOD1, PRDM12, TMPRSS11F, PAX6, RAPSN, COL19A1, CLNK, CYGB, HEPHL1, SYT15B, OR1F1, TTLL13, GIPC3, ADGRG3, PAPOLB, TSPAN8, WNT9B, IL27RA, OR2AT4, C10orf67, ROM1,
PLGLB1, NXNL1, GFI1B, CCDC154, ARHGAP40, ADCY4, SMPD3, IRF2-DT, S100Z, RTBDN, TRDN, NPL, PACRG, CIT, ZNF45, ARB2A, GJA1, OXCT2, CERCAM, C1orf167, HTR3A, ENDOV, SH2D5, POLR2A, TAFA1,
FBP2, ZRSR2, METAP1, ACER3, CCT3, TYRO3, CCAR1, ALPK1, TJP1, ELP2, SENP6, XKR7, TRPM2, POLR1F, CUTC, DDX19A, FBXW12, PCGF1, ZNF83, EMILIN2, TSLP, UBE2M, CCDC121, IFT20, MAN1A1,
SLC16A6, PGAM2, CCDC178, HSD17B2, SLC6A6, DEDD2, MRPL50, POU6F2, PLD1, CDK7, TMEM200A, GABARAPL2, ZBTB48, MCUB, ZBTB4, CCDC34, GLIS2, EP300, SMPD2, MDH1B, RAB39B, TRMT6, GSKIP, PSME3, ICE2,
LRRC59, ATP5MG, GPR39, ANKRD9, STK32A
